Set: CPC004 HCC515 24H-ag 957-10.0
Species: Homo sapiens
Database: Enrichr library LINCS L1000 Chem Pert
Set type: genes differentially expressed after treatment with a drug or compound
Resource: https://clue.io/

Up-regulated or higher (104):
- AAGAB (alpha and gamma adaptin binding protein)
- ABCA1 (ATP binding cassette subfamily A member 1)
- ACTG1 (actin gamma 1)
- ADCYAP1 (adenylate cyclase activating polypeptide 1)
- AKAP9 (A-kinase anchoring protein 9)
- ALDOB (aldolase, fructose-bisphosphate B)
- ALMS1 (ALMS1 centrosome and basal body associated protein)
- ALOX5AP (arachidonate 5-lipoxygenase activating protein)
- ALX3 (ALX homeobox 3)
- AMT (aminomethyltransferase)
- AMZ2 (archaelysin family metallopeptidase 2)
- ANKRD12 (ankyrin repeat domain 12)
- APOF (apolipoprotein F)
- ATF7IP2 (activating transcription factor 7 interacting protein 2)
- B3GALT1 (beta-1,3-galactosyltransferase 1)
- BET1 (Bet1 golgi vesicular membrane trafficking protein)
- BNC2 (basonuclin zinc finger protein 2)
- CACFD1 (calcium channel flower domain containing 1)
- CANT1 (calcium activated nucleotidase 1)
- CASKIN2 (CASK interacting protein 2)
- CCDC144A (coiled-coil domain containing 144A)
- CD40 (CD40 molecule)
- CD81 (CD81 molecule)
- CD93 (CD93 molecule)
- CDC40 (cell division cycle 40)
- CDHR1 (cadherin related family member 1)
- CEP97 (centrosomal protein 97)
- CFH (complement factor H)
- CLDN7 (claudin 7)
- CLN3 (CLN3 lysosomal/endosomal transmembrane protein, battenin)
- CNMD (chondromodulin)
- CRBN (cereblon)
- CREB1 (cAMP responsive element binding protein 1)
- DICER1 (dicer 1, ribonuclease III)
- DPM2 (dolichyl-phosphate mannosyltransferase subunit 2, regulatory)
- DTL (denticleless E3 ubiquitin protein ligase adapter)
- DYNC1LI1 (dynein cytoplasmic 1 light intermediate chain 1)
- EDEM3 (ER degradation enhancing alpha-mannosidase like protein 3)
- EP300 (EP300 lysine acetyltransferase)
- EPHA3 (EPH receptor A3)
- ERAP1 (endoplasmic reticulum aminopeptidase 1)
- ERC2 (ELKS/RAB6-interacting/CAST family member 2)
- ERGIC3 (ERGIC and golgi 3)
- ERLIN1 (ER lipid raft associated 1)
- ESR1 (estrogen receptor 1)
- FAM149B1 (family with sequence similarity 149 member B1)
- FPGS (folylpolyglutamate synthase)
- FUT1 (fucosyltransferase 1 (H blood group))
- GAPDH (glyceraldehyde-3-phosphate dehydrogenase)
- HDGFL3 (HDGF like 3)
- HEBP1 (heme binding protein 1)
- HLTF (helicase like transcription factor)
- HSPH1 (heat shock protein family H (Hsp110) member 1)
- HTR5A (5-hydroxytryptamine receptor 5A)
- IFNA2 (interferon alpha 2)
- ITGA8 (integrin subunit alpha 8)
- ITGB3 (integrin subunit beta 3)
- JAK3 (Janus kinase 3)
- KBTBD2 (kelch repeat and BTB domain containing 2)
- KLHL21 (kelch like family member 21)
- LOXL1 (lysyl oxidase like 1)
- LYRM1 (LYR motif containing 1)
- MAP4K5 (mitogen-activated protein kinase kinase kinase kinase 5)
- NALF2 (NALCN channel auxiliary factor 2)
- NQO2 (N-ribosyldihydronicotinamide:quinone dehydrogenase 2)
- PCCB (propionyl-CoA carboxylase subunit beta)
- PHGDH (phosphoglycerate dehydrogenase)
- PKP3 (plakophilin 3)
- PLXDC1 (plexin domain containing 1)
- PLXNA1 (plexin A1)
- PMAIP1 (phorbol-12-myristate-13-acetate-induced protein 1)
- PMM2 (phosphomannomutase 2)
- PNOC (prepronociceptin)
- PODXL (podocalyxin like)
- POLD4 (DNA polymerase delta 4, accessory subunit)
- POLR2J (RNA polymerase II subunit J)
- POLR3F (RNA polymerase III subunit F)
- PPP1R9A (protein phosphatase 1 regulatory subunit 9A)
- PROS1 (protein S)
- PRX (periaxin)
- PTK2B (protein tyrosine kinase 2 beta)
- PUDP (pseudouridine 5'-phosphatase)
- RFPL2 (ret finger protein like 2)
- RFX1 (regulatory factor X1)
- RPL18 (ribosomal protein L18)
- SH3BP5 (SH3 domain binding protein 5)
- SIKE1 (suppressor of IKBKE 1)
- SLC22A1 (solute carrier family 22 member 1)
- SLC38A7 (solute carrier family 38 member 7)
- SLC3A2 (solute carrier family 3 member 2)
- SMC1A (structural maintenance of chromosomes 1A)
- SNAPC3 (small nuclear RNA activating complex polypeptide 3)
- SOD2 (superoxide dismutase 2)
- SPINK2 (serine peptidase inhibitor Kazal type 2)
- SPN (sialophorin)
- SPPL2B (signal peptide peptidase like 2B)
- SRC (SRC proto-oncogene, non-receptor tyrosine kinase)
- SRGN (serglycin)
- SSTR3 (somatostatin receptor 3)
- SYNGR3 (synaptogyrin 3)
- TBC1D1 (TBC1 domain family member 1)
- TMEM258 (transmembrane protein 258)
- ZNF821 (zinc finger protein 821)
- ZNF83 (zinc finger protein 83)

Down-regulated or lower (65):
- ADCK2 (aarF domain containing kinase 2)
- ADH5 (alcohol dehydrogenase 5 (class III), chi polypeptide)
- AKT1 (AKT serine/threonine kinase 1)
- AP3D1 (adaptor related protein complex 3 subunit delta 1)
- APOA1 (apolipoprotein A1)
- ARHGAP33 (Rho GTPase activating protein 33)
- ARPP19 (cAMP regulated phosphoprotein 19)
- ATF4 (activating transcription factor 4)
- B4GALT7 (beta-1,4-galactosyltransferase 7)
- BEX4 (brain expressed X-linked 4)
- BRD3OS (BRD3 opposite strand)
- BRF2 (BRF2 general transcription factor IIIB subunit)
- CA14 (carbonic anhydrase 14)
- CADM4 (cell adhesion molecule 4)
- CD3E (CD3 epsilon subunit of T-cell receptor complex)
- CDC23 (cell division cycle 23)
- CDK16 (cyclin dependent kinase 16)
- CDKN2D (cyclin dependent kinase inhibitor 2D)
- CHRNA4 (cholinergic receptor nicotinic alpha 4 subunit)
- COCH (cochlin)
- COL10A1 (collagen type X alpha 1 chain)
- COL16A1 (collagen type XVI alpha 1 chain)
- COLGALT2 (collagen beta(1-O)galactosyltransferase 2)
- COMT (catechol-O-methyltransferase)
- COPS7B (COP9 signalosome subunit 7B)
- COPS8 (COP9 signalosome subunit 8)
- CWH43 (cell wall biogenesis 43 C-terminal homolog)
- DGCR6L (DiGeorge syndrome critical region gene 6 like)
- DIDO1 (death inducer-obliterator 1)
- DNPH1 (2'-deoxynucleoside 5'-phosphate N-hydrolase 1)
- DPT (dermatopontin)
- DSC3 (desmocollin 3)
- DTX2 (deltex E3 ubiquitin ligase 2)
- EIF3M (eukaryotic translation initiation factor 3 subunit M)
- EPB41L1 (erythrocyte membrane protein band 4.1 like 1)
- ETF1 (eukaryotic translation termination factor 1)
- EYA2 (EYA transcriptional coactivator and phosphatase 2)
- FANCI (FA complementation group I)
- FBLN1 (fibulin 1)
- GFPT1 (glutamine--fructose-6-phosphate transaminase 1)
- GTSE1 (G2 and S-phase expressed 1)
- H2AC4 (H2A clustered histone 4)
- H4C4 (H4 clustered histone 4)
- HBB (hemoglobin subunit beta)
- HIPK3 (homeodomain interacting protein kinase 3)
- IGFBP1 (insulin like growth factor binding protein 1)
- ILK (integrin linked kinase)
- IQCC (IQ motif containing C)
- ISL1 (ISL LIM homeobox 1)
- KAZN (kazrin, periplakin interacting protein)
- KIAA0319L (KIAA0319 like)
- MAGI1 (membrane associated guanylate kinase, WW and PDZ domain containing 1)
- NAV2 (neuron navigator 2)
- NOS2 (nitric oxide synthase 2)
- ODAD2 (outer dynein arm docking complex subunit 2)
- OGDH (oxoglutarate dehydrogenase)
- PHKB (phosphorylase kinase regulatory subunit beta)
- PIGB (phosphatidylinositol glycan anchor biosynthesis class B)
- POU3F2 (POU class 3 homeobox 2)
- PUF60 (poly(U) binding splicing factor 60)
- RADX (RPA1 related single stranded DNA binding protein, X-linked)
- SNCA (synuclein alpha)
- TRIM13 (tripartite motif containing 13)
- ZNF10 (zinc finger protein 10)
- ZNF132 (zinc finger protein 132)
